Fenbendazole
Homo sapiens, Enrichr library LINCS L1000 Chem Pert Consensus Sigs

Set type: genes differentially expressed after treatment with a drug or compound
Resource: https://maayanlab.cloud/sigcom-lincs/#/Download

Up-regulated or higher (243):
COL4A2, GRB14, SELENOW, SFRP1, CCL20, TPST2, GAS2L1, PLOD2, SCG5, TRIP6, PXN, MINK1, COL18A1, RAMP1, MT1M, MRPL2, COL6A2, NDUFAF4, AMD1, KRT14, ITGB3, SLC26A2, FXYD5, NKX3-1, CHST11,
UCHL1, INPP4B, DRAP1, RAI14, CXCL1, AGRN, TIMCC, RUBCNL, MAGEA3, PDLIM7, RBM34, MBNL1, HOMER1, CMC2, PADI2, STK17A, POU2AF1, GPRC5B, RELB, INHBB, IL27RA, TNFRSF12A, CAV1, CXCL13, MAP1B,
MT1H, MET, NNMT, TGFB1, TUBA4A, CXCL3, TNFRSF17, POLR3G, TUBB2A, WT1, DLK1, CXCL8, DKK1, EMP3, GNA11, CAV2, MAZ, CCDC59, SAC3D1, UBE2S, ACTN1, LIF, RUVBL2, DDX10, NECTIN3,
ZYX, SH2B3, TMEM158, CHI3L2, ADORA2B, UAP1, OXTR, FAM3C, ANXA1, PTX3, SLC35F2, KRT17, PTPN12, FAM107A, DST, INPP1, ALDH1A2, COPS5, NT5E, RRAS2, PODXL, MMP7, NELL1, ILK, BAG2,
SLC39A8, LAMC2, TPTE, GSTO1, SATB2, WNT5B, MT1X, TBCB, CCL2, ITGA3, CD151, MFSD12, GALNT2, WSB2, RPIA, IL13RA2, MSN, GLIPR1, UBE2V2, PLK1, PHLDA1, TFPI2, MEF2C, NSMF, ABCC4,
DVL1, RHOC, GNG12, CCN1, COCH, RND3, PEA15, UTP18, PPBP, RRS1, CSRP1, CDC42BPB, MT1F, BIRC2, FOSL1, CD70, GOLT1B, RCAN1, KPNA4, DUSP4, ENC1, SEMA3C, ZIC1, PDLIM4, CHERP,
NRN1, TOMM34, KIF14, MYBL1, MAP1S, SNX10, MT1HL1, TBC1D4, RNF19B, BCL2L1, PFKP, DCBLD2, LOXL2, MT1E, AIM2, MT1G, PHF1, CDC20, DPH2, PRMT1, FJX1, HOXB7, SDC3, PSMD2, CAVIN1,
LIMS1, SYNJ2, ITGA6, SERPINA5, MAGEA12, IER3, TCL1A, EIF4G1, NACC2, RGS10, TGFA, DLGAP4, PIEZO1, EFHD2, HPCAL1, METTL5, GAL, SAMD4A, SMURF2, NFU1, ECI2, FERMT2, SEC62, HRAS, NPM3,
PHLDA2, OSTM1, ACTN4, FAM216A, GPR171, NOSIP, IL32, NELL2, DIRAS3, DEF8, CCL5, PLAUR, CASP10, PYGB, MICAL2, DUSP7, F2RL1, HACD1, CD59, ANPEP, NOC3L, TMEM106B, CCK, DGKZ, S100A2,
CXCL2, NAMPT, PARP12, CLEC2B, AXL, JMJD6, TRAF3, CCDC86, MAGEA6, MT2A, LMO3, SPRY2, NMU, CTSZ, SLPI, AURKA, STEAP1, CD58

Down-regulated or lower (247):
FABP4, TSPAN31, RTN2, COL3A1, HADH, SH3YL1, OAT, RECK, PAPSS1, CRABP2, LPL, OLFML2A, AHR, AGR2, PLEK, DDOST, RAB4A, VLDLR, SVEP1, CRIP1, SLC4A4, PCMTD2, MN1, TUBB, SCD,
PDCD4, PDZK1, CPS1, GLUD2, PCYOX1L, CHGB, FN1, RAD51AP1, GATM, REG3A, NID1, IDH1, SETBP1, CEACAM6, DACH1, UGT2B28, TSC22D3, HMGB2, ADIPOQ, AKR1C2, ECM2, SFRP4, FBLN1, FAR2, DEPP1,
IFIT1, SRSF1, PAFAH1B1, ITGBL1, EPHA3, ACAT2, SPINT2, OXA1L, AKR1C3, ANG, IFI6, THBS2, ANXA9, PELI1, CYP4B1, FXYD3, TTC39A, ZKSCAN1, IFI44L, TPD52L1, MYO5C, CYP1B1, ACLY, HEBP2, BTG1,
ATXN7L3B, GSTM3, LEPR, DDIT3, REG1A, EIF1AY, RPS4Y1, FHL1, CES1, GLUL, PCLAF, SELENBP1, FRY, PBX3, PLEKHF2, DCN, PCNA, UBE2A, PYCARD, UCP2, UBR7, PLCXD1, TCN1, CFD, PDGFRL,
IRF9, CITED2, PGD, NREP, SULF1, SMPDL3A, COL14A1, FMOD, KCTD3, GSTA4, ADH1B, ATP9A, GPX2, TNFRSF11B, AZU1, IFI27, PCSK5, SLC16A4, CDH11, CDK1, CPA3, HGF, ZW10, CSTA, MAGED1,
CD99, NUPR1, S100A8, CTSG, CARMIL1, CANX, TFF3, PXDN, HNRNPA1, MAN2A1, MAP7, LYZ, ALDH3A1, DDX3Y, DDIT4, CHAC1, TMT1A, MX1, ATAD2, DNAJC12, PTPN13, EML1, CENPU, TMED10, RHOBTB1,
NUDT9, EXPH5, GAS1, RRM2, ADGRG6, COL10A1, DTL, COBLL1, KRT19, CBX5, LRRC32, MPO, EEF1D, ESRP1, RAB11FIP1, RAB25, CTSK, DEPTOR, TAF7, THBS1, S100A14, DAPK1, HLA-DQA1, PDGFD, UBE2C,
CCNE2, KCNE4, ROBO1, NUSAP1, PPP1R3C, TOB1, OLFML1, CDC45, ZBTB35, PHKA2, ZWINT, CCNG2, KDM5D, FNBP1L, RNASE3, AKR1B10, KAT6A, DUSP11, HSPA1A, TMEM230, ACTA2, ELANE, CXCL12, ANOS1, MCM2,
MORC4, CYB5A, MFAP4, GRN, HILPDA, ATP5MC2, AKR1C1, TSPAN13, IL1R1, PTGIS, C1QTNF3, MFAP5, SERPINF1, CARHSP1, LAMP5, APLP2, NPIPB3, MCM6, DAZAP2, ASS1, ASPN, SELENOP, MEIS1, PDIA6, ZNF611,
APEX1, PSCA, PDIA3, PARP1, PSAP, SLC25A6, CDH1, IDH2, CILP, SSPN, RBBP4, ZFP36L2, CEACAM5, ZNF652, TCIM, MELK, CD36, CLU, ALDH2, TMPO, TOP2A, SOX4
